# Rapamycin_NCI-H23

Organism: Homo sapiens
Source: Harmonizome dataset Tahoe Therapeutics Tahoe 100M Perturbation Atlas
Set type: drug perturbation
Association: gene-drug perturbation associations by differential expression of gene following drug perturbation
Measurement: gene expression by RNA-seq

Rapamycin perturbation in NCI-H23 cell line (Tahoe Therapeutics)

Increased expression (100):
- AKAP12 (A-kinase anchoring protein 12)
- GRAMD1B (GRAM domain containing 1B)
- THSD4 (thrombospondin type 1 domain containing 4)
- ERRFI1 (ERBB receptor feedback inhibitor 1)
- IGF1R (insulin like growth factor 1 receptor)
- IMMP2L (inner mitochondrial membrane peptidase subunit 2)
- TXNRD1 (thioredoxin reductase 1)
- ITPR2 (inositol 1,4,5-trisphosphate receptor type 2)
- TRIO (trio Rho guanine nucleotide exchange factor)
- HERC4 (HECT and RLD domain containing E3 ubiquitin protein ligase 4)
- EIF4G3 (eukaryotic translation initiation factor 4 gamma 3)
- RAD51B (RAD51 paralog B)
- EXOC4 (exocyst complex component 4)
- MCL1 (MCL1 apoptosis regulator, BCL2 family member)
- PDE4D (phosphodiesterase 4D)
- SEMA3C (semaphorin 3C)
- ATP11A (ATPase phospholipid transporting 11A)
- OSMR (oncostatin M receptor)
- PTK2 (protein tyrosine kinase 2)
- AGAP1 (ArfGAP with GTPase domain, ankyrin repeat and PH domain 1)
- ZFAND3 (zinc finger AN1-type containing 3)
- FMNL2 (formin like 2)
- PDE10A (phosphodiesterase 10A)
- ERC1 (ELKS/RAB6-interacting/CAST family member 1)
- DOCK5 (dedicator of cytokinesis 5)
- KPNA4 (karyopherin subunit alpha 4)
- MACF1 (microtubule actin crosslinking factor 1)
- MTHFD1L (methylenetetrahydrofolate dehydrogenase (NADP+ dependent) 1 like)
- EXT1 (exostosin glycosyltransferase 1)
- TANC2 (tetratricopeptide repeat, ankyrin repeat and coiled-coil containing 2)
- PPP6R3 (protein phosphatase 6 regulatory subunit 3)
- TAS2R14 (taste 2 receptor member 14)
- EEF1A1 (eukaryotic translation elongation factor 1 alpha 1)
- ITGB1 (integrin subunit beta 1)
- USP34 (ubiquitin specific peptidase 34)
- CSGALNACT1 (chondroitin sulfate N-acetylgalactosaminyltransferase 1)
- HIVEP2 (HIVEP zinc finger 2)
- AFF3 (ALF transcription elongation factor 3)
- YBX3 (Y-box binding protein 3)
- SLC2A3 (solute carrier family 2 member 3)
- PITPNC1 (phosphatidylinositol transfer protein cytoplasmic 1)
- NF1 (neurofibromin 1)
- ANO6 (anoctamin 6)
- GBE1 (1,4-alpha-glucan branching enzyme 1)
- SMAD3 (SMAD family member 3)
- MDGA2 (MAM domain containing glycosylphosphatidylinositol anchor 2)
- RIMS2 (regulating synaptic membrane exocytosis 2)
- LRPPRC (leucine rich pentatricopeptide repeat containing)
- KCNMA1 (potassium calcium-activated channel subfamily M alpha 1)
- RERE (arginine-glutamic acid dipeptide repeats)
- PRKCE (protein kinase C epsilon)
- ELL2 (elongation factor for RNA polymerase II 2)
- SHANK2 (SH3 and multiple ankyrin repeat domains 2)
- ASAP1 (ArfGAP with SH3 domain, ankyrin repeat and PH domain 1)
- ZNF638 (zinc finger protein 638)
- ATXN1 (ataxin 1)
- SVIL (supervillin)
- PTPRN2 (protein tyrosine phosphatase receptor type N2)
- DENND5B (DENN domain containing 5B)
- DST (dystonin)
- EGFR (epidermal growth factor receptor)
- PRKDC (protein kinase, DNA-activated, catalytic subunit)
- SLC4A7 (solute carrier family 4 member 7)
- PHLDB2 (pleckstrin homology like domain family B member 2)
- HMGA2 (high mobility group AT-hook 2)
- SMYD3 (SET and MYND domain containing 3)
- SMURF2 (SMAD specific E3 ubiquitin protein ligase 2)
- PDLIM5 (PDZ and LIM domain 5)
- AKT3 (AKT serine/threonine kinase 3)
- ACTN1 (actinin alpha 1)
- SPIDR (scaffold protein involved in DNA repair)
- DOCK1 (dedicator of cytokinesis 1)
- RABGAP1L (RAB GTPase activating protein 1 like)
- VCL (vinculin)
- MYH9 (myosin heavy chain 9)
- LOXL2 (lysyl oxidase like 2)
- CUX1 (cut like homeobox 1)
- ITGA2 (integrin subunit alpha 2)
- VPS13B (vacuolar protein sorting 13 homolog B)
- DNAH14 (dynein axonemal heavy chain 14)
- ZBTB20 (zinc finger and BTB domain containing 20)
- PMEPA1 (prostate transmembrane protein, androgen induced 1)
- ZCCHC7 (zinc finger CCHC-type containing 7)
- ZSWIM6 (zinc finger SWIM-type containing 6)
- CMIP (c-Maf inducing protein)
- EXOC6B (exocyst complex component 6B)
- SHB (SH2 domain containing adaptor protein B)
- RBM39 (RNA binding motif protein 39)
- TRIP12 (thyroid hormone receptor interactor 12)
- RAB7A (RAB7A, member RAS oncogene family)
- IGF2BP3 (insulin like growth factor 2 mRNA binding protein 3)
- NHS (NHS actin remodeling regulator)
- KCNQ5 (potassium voltage-gated channel subfamily Q member 5)
- SIPA1L1 (signal induced proliferation associated 1 like 1)
- SFPQ (splicing factor proline and glutamine rich)
- WDR70 (WD repeat domain 70)
- RICTOR (RPTOR independent companion of MTOR complex 2)
- ERO1A (endoplasmic reticulum oxidoreductase 1 alpha)
- YAP1 (Yes1 associated transcriptional regulator)
- DENND1A (DENN domain containing 1A)

Decreased expression (100):
GAPDH TMSB10 PTMA VIM RPS3 RPS8 PABPC1 RPL37A MT2A RPL37 TPT1 RPL12 RPL26 TPI1 RPL35A RPLP0 RPL23 RPLP1 RPS12 FTL MYL12B RPS27 RPS19 RPS6 RPS21
PFN1 RPL31 RPL9 HSPA5 HSP90B1 RPL36 RPL34 RPS29 RPL19 RPS15 TOP2A RPLP2 RPL11 RPS27A IFI6 HSP90AA1 RPS4X RPS24 RPL32 RPS25 RPS17 NACA CALM2 HLA-B RPL5
RPL36A RPL8 EIF1 RPS10 YBX1 RACK1 RPS13 ATP5F1E RPS23 LDHB RPS14 RPL35 S100A6 HMGA1 TFPI2 EIF5B NUCKS1 RPL7A RPL17-C18orf32 RPL18 RPL28 SEPTIN7 VDAC1 TUBA1B SMC4
YWHAB PSMA7 TPM2 RPL27 B2M RPL15 ATP5F1B DEK RPS16 GSTP1 SLC25A5 MYL12A EGR1 SSB RPL13A NOP58 H3-3B ARL6IP1 PPDPF RPL21 TUBA1C CBX3 KPNB1 TAX1BP1 RPL30
